Organism: Homo sapiens
Source: Enrichr library RummaGEO DrugPerturbations 2025
Set type: genes differentially expressed after treatment with a drug or compound
Resource: https://rummageo.com/

Up-regulated or higher (880):
AAMDC, ABCC10, ABI3, ABL2, ABRAXAS2, ACAA2, ACAD11, ACADM, ACAP1, ACBD3, ACIN1, ACOT2, ACSF2, ACTL6A, ACVR2A, ADAM17, ADAM33, ADAM9, ADARB1, ADGRE2, ADGRE5, ADGRF3, ADPRH, ADRA2B, ADSS1,
AEBP1, AFTPH, AGBL5, AHR, AK5, AK9, AKAP8L, AKR1E2, ALKBH1, ALOX15, ALOXE3, AMOTL1, ANKIB1, ANKRD42, ANKRD46, ANKRD55, ANTXR2, ANXA10, ANXA2, AOC3, AP1S2, AP4S1, APLF, APOOL, APPBP2,
ARHGAP26, ARHGAP29, ARHGAP30, ARID4A, ARID4B, ARMC12, ARV1, ASAP2, ASB4, ASIC4, ASTL, ASXL1, ASXL2, ATF3, ATF6B, ATG101, ATP5IF1, ATP6AP1, ATP6V0A2, ATP6V1D, ATRIP, ATXN3, AXL, B4GALT3, BABAM2,
BAIAP3, BBS1, BBS10, BBS12, BBS7, BCAS1, BCL2L11, BCL2L13, BECN1, BEST4, BICDL1, BIN2, BLTP3B, BLZF1, BOLA2-SMG1P6, BPHL, BRD10, BRDT, BRK1, BTBD19, BTN2A1, C10orf88, C11orf21, C12orf75, C15orf40,
C16orf90, C1orf50, C1QTNF9, C2CD2L, C2CD3, C2orf42, C2orf78, CABYR, CALY, CAMK4, CAMKV, CASP6, CBLL1, CBR4, CC2D2A, CCDC112, CCDC18, CCDC190, CCDC191, CCDC34, CCDC66, CCDC90B, CCNT1, CCNYL1, CDADC1,
CDC14A, CDC42EP2, CDK6, CDKN2AIP, CEACAM19, CEBPD, CENPE, CENPH, CEP63, CEP89, CERT1, CFAP276, CFAP53, CFAP70, CFAP95, CFAP96, CGAS, CGN, CHD9, CHMP5, CIP2A, CITED2, CKS1B, CLASP1, CLDN9,
CLTRN, CLU, CNDP1, COG3, COG5, COG6, COL11A2, COL17A1, COL24A1, COL6A3, COL7A1, COMMD6, CPEB4, CPT1C, CRBN, CRCP, CREBL2, CRNKL1, CRTAC1, CRY2, CSRNP2, CTF1, CTNNA1, CTNNAL1, CTTNBP2NL,
CUBN, CUTA, CWC27, CWF19L2, CXCL16, CYBRD1, CYLD, CYP20A1, CYSTM1, DBT, DCDC1, DCDC2, DCP1B, DCPH1, DCTN1, DCUN1D3, DDIAS, DDIT3, DDX50, DDX56, DEDD, DEMA1, DEPP1, DGKH, DHRS7B,
DHX34, DIAPH3, DIS3, DMAP1, DNAAF10, DNAAF9, DNAI3, DNAJB6, DNAJC24, DPCD, DPF2, DPH3, DPY19L2, DQX1, DUS4L, DUSP19, DYNLT4, DZANK1, DZIP3, EAF1, EARS2, EBAG9, ECSIT, EEF1AKMT3, EFCAB5,
EFCAB6, EFCAB9, EFHC1, EFL1, EHBP1, EIF4G2, ELL, ELL2, EMC7, ENO3, ENSA, ENTPD3, EPGN, EPHA2, EPM2AIP1, EPPK1, ERAP1, ERCC1, ERCC8, ERN1, ESPNL, EXOC1, EXOC6, EXOC8, EYA3,
FAM120AOS, FAM149B1, FAM53C, FAM90A1, FBXL3, FBXO28, FBXO48, FCF1, FCGBP, FGF5, FGFR1, FHL2, FIG4, FLT3, FMNL2, FRYL, FUT5, FUZ, FXYD1, GADD45A, GADD45B, GALT, GANAB, GATA5, GATC,
GBA1, GBX2, GCGR, GDAP1, GDAP2, GEMIN5, GGPS1, GINS4, GLDC, GLT8D2, GLYR1, GOLGA7, GON4L, GPALPP1, GPATCH1, GPATCH2, GPHRA, GPN1, GPR174, GPR87, GPS2, GRAMD2B, GRIK4, GRIPAP1, GRK3,
GRPEL1, GRPR, GSC2, GSTA4, GTF2A2, GTPBP10, GZMM, H1-3, H2AC19, H2AC25, H2AC4, H2AC6, H2BC11, H2BC12, H2BC15, H2BC17, H2BC18, H2BC21, H2BC4, H2BC5, H3-7, H3C7, H4C15, HADHB, HCFC1R1,
HCFC2, HDAC2, HDAC9, HELQ, HEPHL1, HERC4, HES7, HEXIM2, HIF1AN, HINFP, HLA-A, HMGCL, HPX, HSCB, HSD11B2, HSF2BP, HTRA2, ICOS, IER3, IER5, IFNAR1, IFRD1, IFT20, IFT43, IFT46,
IGF2BP2, IGF2BP3, IGFALS, IL10RB, IL11RA, IL34, IL3RA, IL40, INCA1, ING1, INIP, INO80B, INO80C, IQCJ-SCHIP1, IRGQ, IRS2, ITGB6, ITPR2, ITPRIP, ITPRIPL2, JCHAIN, JMJD1C, JPT1, JRKL, KANSL1,
KANSL2, KCND1, KCNH8, KCNJ10, KCNMA1, KCTD11, KCTD13, KDM3A, KDM6A, KDM6B, KDSR, KICS2, KIDINS220, KIF17, KLF1, KLHL30, KPNA4, KPNA5, KPNA6, KRABD2, KRABD5, LAMA4, LAMB1, LCMT1, LCN10,
LCN6, LDAH, LEKR1, LENG1, LETM2, LGMN, LILRA6, LIMK2, LIN7C, LIN9, LINS1, LIPC, LMAN2, LMBRD1, LMO2, LPAR5, LPXN, LRP12, LSM1, LSR, LTBP3, LUZP1, LY6G5C, LZTFL1, MAB21L3,
MAD2L1BP, MAFF, MAP1LC3B, MAP1S, MAPKBP1, MARCHF10, MBD1, MBLAC1, MCL1, MCTP2, MED13, METTL25, METTL27, METTL6, MFN1, MFSD2A, MGARP, MICA, MINDY3, MMP19, MMP25, MMS19, MMUT, MNS1, MOB1B,
MOCS3, MORC2, MORC3, MORN2, MOSPD1, MRPL33, MRPL53, MRPS9, MSI1, MTBP, MTFR1L, MTMR14, MTRF1L, MTURN, MUC20, MUL1, MXD1, MXRA7, MYD88, MYEOV, MYH16, MYL12A, MYNN, MYO15A, MYO1E,
MYO5A, MYPN, NABP1, NAIF1, NAPSA, NBR1, NCAN, NCOA3, NDUFA5, NDUFAF2, NEDD4L, NEMP1, NEMP2, NFKB2, NIPAL2, NKAPD1, NLGN3, NMNAT3, NOTCH4, NPHP1, NPTX1, NT5E, NUMB, NUP35, NUP42,
NVL, NYAP2, ODR4, OGA, OPTN, OR14J1, OR2B6, OR2M3, ORC4, OSCP1, OSGEP, OSGIN1, OVOL3, P2RX2, P4HA1, PAAF1, PAIP2B, PANX3, PARD6G, PCDHB16, PCDHGA5, PCED1A, PCNX2, PDCD6IP, PDE10A,
PDE6G, PDLIM5, PDZD11, PEDS1, PFDN1, PGAP1, PGBD4, PHLDA2, PHOSPHO2, PIANP, PICALM, PIGL, PIH1D2, PIK3C3, PIK3CA, PIP5K1A, PKD1L1, PKD1L2, PLA2G15, PLA2G4C, PLAC8, PLG, PLPBP, PNPLA3, POLR2A,
POLR3A, POLR3F, POLR3GL, POTEC, PPM1H, PPP1R11, PPP1R13B, PPP1R15A, PPP1R21, PPP2R3C, PQBP1, PRAP1, PRDM2, PREPL, PRKAB2, PRKCH, PRKRA, PRND, PRR35, PSEN1, PTCD2, PTDSS1, PTGER3, PTGR2, PTX3,
PUS10, PWWP2A, QTRT2, RAB26, RAB30, RAB3GAP1, RAB3GAP2, RAB5IF, RABL2A, RABL2B, RAD9A, RAD9B, RANBP10, RANBP3L, RBM22, RBM24, RCBTB2, RGL2, RGPD8, RGS11, RGS17, RHOV, RIMOC1, RIN2, RINT1,
RIOK3, RNF128, RNF181, RNF183, RNF25, RNF39, RNPC3, ROPN1B, RORA, RPAIN, RPAP2, RPGR, RSF1, RSPH10B2, RSPRY1, RTTN, RUBCN, RUNX1, RUNX2, RWDD2B, S100A13, S100A2, SAMD15, SAMD4A, SATB2,
SATL1, SBDS, SCRT1, SCYL2, SDC4, SDCBP, SDCCAG8, SEC11C, SEMA3D, SEMA5A, SEPSECS, SERPINA2, SERPINB1, SERPINB7, SERPINE1, SH2D2A, SH3RF2, SHOC2, SHROOM2, SIK3, SIRT4, SIRT5, SKA2, SLC16A6, SLC25A4,
SLC25A53, SLC2A1, SLC30A9, SLC38A1, SLC4A1AP, SLC5A5, SLITRK4, SMAD3, SMARCAL1, SMIM30, SMPD1, SMTN, SNRNP27, SNTB2, SPA17, SPAG7, SPATA7, SPDYE12, SPICE1, SPINK9, SPOCD1, SPON2, SPRY3, SPRYD4, SPTBN5,
SPTLC1, SRD5A1, SRGN, SRRM5, SSC4D, ST7L, STAB1, STAP2, STAT1, STK31, STYX, STYXL1, SUCO, SUGP1, SUV39H2, SYAP1, SYCE2, SYDE2, SYNJ1, SYNM, SYT12, SYTL3, TAF12, TAF5, TAGAP,
TANK, TAS2R19, TAS2R30, TBC1D23, TCF24, TCN1, TCTA, TDRD7, TDRKH, TEX2, TEX48, TGFB3, TGIF2, THAP10, THAP2, THG1L, TIGD6, TIGD7, TIMM29, TJAP1, TM4SF1, TMCO1, TMEM131L, TMEM150C, TMEM179B,
TMEM212, TMEM234, TMEM38A, TMEM45A, TMEM67, TMEM71, TMEM92, TNFAIP3, TNFRSF21, TNFRSF9, TNFSF8, TNNC1, TNRC6C, TOGARAM1, TOX4, TP53I3, TPP2, TPRG1, TRIB1, TRIM17, TRIM54, TRIM55, TRIM73, TRIO, TRIP11,
TRIP4, TRMT44, TRNP1, TRPC1, TRPM5, TSC22D2, TSG101, TSGA10, TSLIG2, TSTD1, TTBK2, TTC1, TTC13, TTC17, TTC21A, TTC8, TTLL10, TTLL11, TTLL6, TUFT1, TUSC2, TUT7, TVP23C-CDRT4, TXNIP, TYR,
TYW1, TYW1B, UBA3, UBE2A, UBE2E1, UBE2W, UBFD1, UBR2, UCN2, UEVLD, UFM1, UGT1A10, UHMK1, UQCC1, UQCRB, USP11, USP32, USP38, UTP23, UTS2R, VAMP1, VMP1, VPREB3, VPS41, VXN,
WASF1, WBP4, WDR20, WDR26, WDR48, WDR5B, WFDC3, WNK4, WT1, XAF1, XDH, XPC, XPO4, YIPF3, YIPF5, YIPF6, ZBED5, ZBTB11, ZBTB49, ZC3H10, ZC3H8, ZCCHC18, ZCCHC4, ZCCHC7, ZDHHC11,
ZFAND2A, ZFC3H1, ZFYVE27, ZG16B, ZIM3, ZKSCAN5, ZKSCAN8, ZMAT1, ZMAT5, ZMYM5, ZMYND15, ZNF141, ZNF19, ZNF263, ZNF267, ZNF268, ZNF274, ZNF280C, ZNF311, ZNF324, ZNF383, ZNF41, ZNF420, ZNF425, ZNF512,
ZNF550, ZNF557, ZNF561, ZNF585A, ZNF585B, ZNF594, ZNF597, ZNF621, ZNF629, ZNF654, ZNF669, ZNF672, ZNF674, ZNF738, ZNF749, ZNF75A, ZNF76, ZNF773, ZNF79, ZNF790, ZNF91, ZPR1, ZSCAN12, ZSCAN16, ZSCAN20,
ZSCAN22, ZSCAN26, ZSWIM4, ZSWIM6, ZUP1

Down-regulated or lower (187):
ABHD14B, ACTG1, ADISSP, AGRN, AKT1, AKT1S1, ANAPC16, ANXA11, AP2A2, AP3D1, AP5S1, APIP, ASPSCR1, ATAD3A, ATP11A, ATP6V0E2, AXIN1, B3GALT6, BOP1, BRF1, BRSK2, C1QBP, C8orf82, CABLES2, CALM3,
CAPN15, CDC25B, CDT1, CEP131, CEP170B, CERK, CFAP410, CHAF1A, CHD1L, CHD6, CHLSN, CHST10, CIC, CLPTM1L, CNNM3, COMT, COX20, COXFA4L3, CRTAP, CTBP1, CTNNBIP1, CTSD, CXXC5, DBN1, DGKQ,
DUS1L, EMP3, ENO1, ENTREP3, EPRS1, FASN, FBRSL1, FBXL16, GLYAT, GPC1, GPRIN1, GPS1, GPSM1, HAX1, HDDC2, HDGFL2, HGSNAT, HNRNPA1, HNRNPK, HRAS, IBTK, ID3, ILF3, INF2, INSIG1,
INSR, ITGB4, KBTBD6, KDELR1, KIF26A, KLHDC3, KRT18, LLGL1, LMF1, LPCAT1, LRP8, MCRIP2, METTL26, MGAT5B, MLLT1, MLLT11, MPG, MRPL12, MRPL13, MTA1, MTG1, MYBL2, MYRF, NAA40, NACC2,
NFIB, NKD2, NONO, NPRL3, NRDC, NTHL1, NTSR1, NUBP2, NUTF2, OSBPL5, P3H4, PABPC4, PACS2, PAFAH1B3, PAQR4, PCBD1, PDE9A, PKD1, PKM, PKN1, PLPPR2, PLXNA1, POTEF, PSMA1, PSMA7,
PTBP1, PTK7, PTPRS, PWWP3A, RAB11FIP3, RAD21, RASSF7, RBM14-RBM4, RGS12, RIN3, RNASEH1, RNF187, RNPEP, RPS4X, RPS6KA4, RPS9, RXRA, S100A10, SAPCD2, SCAMP4, SCRIB, SEC16A, SEC23A, SEPTIN5, SH3GL1,
SIGIRR, SKI, SLC16A3, SLC19A1, SLC25A10, SLC7A5, SLX4, SLX9, SRD5A3, SSU72, STUB1, SUN2, TALDO1, TCF19, TCP1, TDRD3, TEX264, TGFBR3, THOP1, THRAP3, TMEM147, TMEM161A, TMEM250, TMEM54, TMSB4X,
TPT1, TTYH3, TUBB, TUBB2A, TXNDC12, TYMS, UBE2I, UXT, WDR76, ZDHHC8, ZFP64, ZFPM1

Set: GSE148200 0 V 5 GEMCITABINE HUMAN
Study: GSE148200
